# MK-3903_SW 1271

Organism: Homo sapiens
Source: Harmonizome dataset Tahoe Therapeutics Tahoe 100M Perturbation Atlas
Set type: drug perturbation
Association: gene-drug perturbation associations by differential expression of gene following drug perturbation
Measurement: gene expression by RNA-seq

MK-3903 perturbation in SW 1271 cell line (Tahoe Therapeutics)

Increased expression (100):
VIM, HSP90AA1, ITGA2, LOC102724023, BIRC3, PTK2, AKAP12, SDC4, GAPDH, MT2A, ERC2, KTN1, FMNL2, ARIH1, CXCL8, RPLP1, GOLGB1, B2M, SQSTM1, RAPGEF6, PRRC2C, EEF1A1, HSP90AB1, CD44, NAV2,
RPS12, FNDC3B, ABTB2, MYO9B, NGLY1, IFIH1, NFE2L2, IER3, SON, DDX60, TXNIP, HSP90B1, FNDC3A, BOD1L1, OSBPL8, YAP1, IFIT2, ASH1L, MAP1B, ACTR2, SVIL, ANGPTL4, CCNH, PNRC1, DNAJA1,
HLA-B, TPM3, CSNK1A1, TTC1, PBX3, PCLO, CALM1, P4HA1, MSN, RIGI, GPHN, SLC25A37, PFN1, SEC62, SEPTIN7, BASP1, TXNRD1, PNN, HLA-A, ANO6, BIRC2, DDIT4, RPL36, ZEB1, R3HDM1,
YBX3, ITPR2, ANXA2, GOLIM4, ETS1, RABGAP1L, SMAD3, PHF20, CTNNA1, RBM25, DIAPH1, KIF2A, ITGB1, TUBB, ELL2, DSTN, STAT1, NFKBIA, SRRM2, PPM1G, NEDD4, CWF19L2, CBFB, CENPF, HSPA8

Decreased expression (100):
- HSPA5 (heat shock protein family A (Hsp70) member 5)
- ATM (ATM serine/threonine kinase)
- HOOK2 (hook microtubule tethering protein 2)
- AHNAK (AHNAK nucleoprotein)
- VCL (vinculin)
- FMN1 (formin 1)
- SPDYA (speedy/RINGO cell cycle regulator family member A)
- OSMR (oncostatin M receptor)
- UBC (ubiquitin C)
- ATXN1 (ataxin 1)
- PICALM (phosphatidylinositol binding clathrin assembly protein)
- DST (dystonin)
- CANX (calnexin)
- ANKRD11 (ankyrin repeat domain 11)
- PHF3 (PHD finger protein 3)
- RALY (RALY heterogeneous nuclear ribonucleoprotein)
- ATG7 (autophagy related 7)
- SLC38A2 (solute carrier family 38 member 2)
- PTMA (prothymosin alpha)
- DENND1A (DENN domain containing 1A)
- HMGA2 (high mobility group AT-hook 2)
- ZC3HAV1 (zinc finger CCCH-type containing, antiviral 1)
- N4BP2L2 (NEDD4 binding protein 2 like 2)
- LDHA (lactate dehydrogenase A)
- TAS2R14 (taste 2 receptor member 14)
- GNAS (GNAS complex locus)
- FLNA (filamin A)
- MNAT1 (MNAT1 component of CDK activating kinase)
- PHLDB2 (pleckstrin homology like domain family B member 2)
- CALU (calumenin)
- MTHFD1L (methylenetetrahydrofolate dehydrogenase (NADP+ dependent) 1 like)
- ERC1 (ELKS/RAB6-interacting/CAST family member 1)
- AP3B1 (adaptor related protein complex 3 subunit beta 1)
- TPT1 (tumor protein, translationally-controlled 1)
- TMSB10 (thymosin beta 10)
- RNF213 (ring finger protein 213)
- ANKRD28 (ankyrin repeat domain 28)
- PCNX4 (pecanex 4)
- PPP6R3 (protein phosphatase 6 regulatory subunit 3)
- NPAS2 (neuronal PAS domain protein 2)
- AGAP1 (ArfGAP with GTPase domain, ankyrin repeat and PH domain 1)
- DCBLD2 (discoidin, CUB and LCCL domain containing 2)
- POTEF (POTE ankyrin domain family member F)
- ZBTB20 (zinc finger and BTB domain containing 20)
- NEDD4L (NEDD4 like E3 ubiquitin protein ligase)
- TGFBR2 (transforming growth factor beta receptor 2)
- NSD2 (nuclear receptor binding SET domain protein 2)
- KLF7 (KLF transcription factor 7)
- RBM39 (RNA binding motif protein 39)
- GSK3B (glycogen synthase kinase 3 beta)
- CSDE1 (cold shock domain containing E1)
- TANC2 (tetratricopeptide repeat, ankyrin repeat and coiled-coil containing 2)
- EEF2 (eukaryotic translation elongation factor 2)
- SPTBN1 (spectrin beta, non-erythrocytic 1)
- DENND5B (DENN domain containing 5B)
- UBR5 (ubiquitin protein ligase E3 component n-recognin 5)
- EHMT1 (euchromatic histone lysine methyltransferase 1)
- TMEM263 (transmembrane protein 263)
- ARB2A (ARB2 cotranscriptional regulator A)
- GBE1 (1,4-alpha-glucan branching enzyme 1)
- CLINT1 (clathrin interactor 1)
- FBXO34 (F-box protein 34)
- MCL1 (MCL1 apoptosis regulator, BCL2 family member)
- SEC31A (SEC31 homolog A, COPII component)
- PJA2 (praja ring finger ubiquitin ligase 2)
- ZMYND8 (zinc finger MYND-type containing 8)
- TPM4 (tropomyosin 4)
- USP22 (ubiquitin specific peptidase 22)
- CFH (complement factor H)
- UBE2H (ubiquitin conjugating enzyme E2 H)
- FUS (FUS DNA/RNA binding protein)
- SOS2 (SOS Ras/Rho guanine nucleotide exchange factor 2)
- TBL1X (transducin beta like 1 X-linked)
- CALR (calreticulin)
- IARS1 (isoleucyl-tRNA synthetase 1)
- NPC1 (NPC intracellular cholesterol transporter 1)
- ARPC2 (actin related protein 2/3 complex subunit 2)
- LMAN1 (lectin, mannose binding 1)
- RORA (RAR related orphan receptor A)
- RABGEF1 (RAB guanine nucleotide exchange factor 1)
- WWTR1 (WW domain containing transcription regulator 1)
- CDH4 (cadherin 4)
- EIF4A1 (eukaryotic translation initiation factor 4A1)
- NUP58 (nucleoporin 58)
- PRELID2 (PRELI domain containing 2)
- USP53 (ubiquitin specific peptidase 53)
- KPNA4 (karyopherin subunit alpha 4)
- CNOT2 (CCR4-NOT transcription complex subunit 2)
- TRIO (trio Rho guanine nucleotide exchange factor)
- HIVEP2 (HIVEP zinc finger 2)
- ATF7IP (activating transcription factor 7 interacting protein)
- NCOR1 (nuclear receptor corepressor 1)
- KMT2A (lysine methyltransferase 2A)
- GPR75-ASB3 (GPR75-ASB3 readthrough)
- MAP3K2 (mitogen-activated protein kinase kinase kinase 2)
- MRTFA (myocardin related transcription factor A)
- ASXL1 (ASXL transcriptional regulator 1)
- UBR4 (ubiquitin protein ligase E3 component n-recognin 4)
- PCBP2 (poly(rC) binding protein 2)
- SERPINE2 (serpin family E member 2)
